Organism: Homo sapiens
Source: Harmonizome dataset LINCS L1000 CMAP CRISPR Knockout Consensus Signatures
Set type: gene perturbation
Association: gene-gene associations by differential expression of gene A following perturbation of gene B
Measurement: gene expression by L1000 assay

Increased expression (249):
MAP7, SCGB2A1, HSPB1, TM4SF1, PERP, HTRA1, VTCN1, CTSD, DNAJA3, SLC38A1, IPO13, PTK2B, SCGB1D2, GNAS, S100A8, PEG10, NNMT, PLAAT3, TIMP3, RND3, SGCE, PLK2, SLPI, THBS2, KRT14,
AMIGO2, HSPA1A, KLK5, FOLR1, PROM1, BAMBI, CHI3L1, NOTCH1, SUPV3L1, ADIRF, SWAP70, TFPI2, ECM1, FN1, MALL, DYNLL1, BGN, NUPR1, SCGB2A2, BTF3P11, SGK1, CLDN3, CA12, SHB, GADD45A,
PPP1R3C, CCN2, MYO6, ADGRG6, TPSAB1, EPCAM, EDN1, ADGRF5, FGG, PLXND1, FST, RIPK4, IRX5, COMP, RGS16, CRABP2, GNG11, EFHD1, CP, CXCL14, H1-2, PLS3, CHAC1, ID1, TIMM22,
EMX2, AMOTL2, LDOC1, CXCL9, SPINK2, DOCK9, RFTN1, COL10A1, CD79B, PPL, ARHGAP29, PRG2, H2BC5, TPD52L1, SYT17, KRT7, COL2A1, P2RX5, RIDA, TRAPPC6A, AKR1C3, FUT1, ID3, ACOT13, KRT23,
GALNT14, AREG, GALNT1, TSPAN12, LRRC15, ERG, ARL4C, VCAM1, HSD17B2, AEBP1, KANK1, S100A4, CEL, MSLN, ZBED2, SH3TC1, KRT19, WSB1, FTH1, BBOX1, PXDC1, HMGN3, LSM5, TNS3, RAP2A,
KCNS3, AUTS2, SLC38A2, PLEKHM1, NXN, SKIC2, ELANE, MYOF, RRAGC, WWC1, SCN3A, AMDHD2, ENPP1, MLLT3, PAPSS2, CLIC5, ACAN, GJA1, ALDH8A1, TNNT1, AHR, PPFIBP1, PPP1R14B, MRPL18, PLAAT4,
CTNND1, CXCL10, RGS19, KRT5, ELN, PRTN3, DIPK1A, IFT57, MYO1B, CTSZ, TXLNA, JUP, SMURF2, KLK10, NEAT1, ELOB, SMYD3, SCPEP1, SCRG1, RPS27L, HPGDS, PSMF1, EHD2, SERPINB5, GBE1,
CLEC2B, REXO2, MBD2, EXT1, SUGCT, FABP4, STC2, LRP2, TOX, IER5, HEBP2, TSPAN3, SLC14A1, GGTLC1, CXADR, C21orf91, AKR1C1, IFT140, COBLL1, CCNA2, EPS8L2, ABCD3, NT5E, HMOX1, PELI1,
ATP5F1E, DOK5, CGA, ANTKMT, PXDN, CRYAB, SIK1, MYB, SLC20A1, GGT1, PRKCI, APOH, PRKD3, DSP, NFKBIE, SCGN, CPB1, PTPN3, GPX3, ESR1, ANXA4, FOLR3, CD9, ASPN, ITGBL1,
CPE, KIF1A, PHF10, AK1, IGLL1, H2AC6, ATP5MG, CRP, RAPGEF5, FNDC3B, CCNG2, MZB1, PTP4A1, SLC34A2, H1-4, LIMCH1, CDH11, PON3, SDC1, GPNMB, ALB, AMH, CLN8, CDH6

Decreased expression (250):
ADO, RNF167, PRDX2, NEFH, NELL2, EGR2, SORD, NIBAN1, TFF3, ALDH1A3, COL4A5, TFF1, ALDH1A2, SRC, SFRP1, IL2RB, CST3, SERPINB9, FGL2, RPS4Y1, TSPAN8, NLGN4X, CCR1, LRRN3, PRF1,
AQP9, GPM6B, RARRES1, MMP12, DMD, HSD11B1, ITK, IRS2, CNTN1, IL7R, LY6D, AKAP12, SORBS1, CCL4, CHRDL1, TBX3, PCSK5, PTCH1, SELL, SLC22A4, EPHB2, MYBPC1, MAN1C1, GALNT12, GZMA,
NCAM1, PGC, CDC42EP4, PLAT, CD86, NTS, OLFM4, NES, ACOT7, CH25H, CSRP3, PRKCA, GATM, GSTT1, DIXDC1, ACP3, ASAP1, PKIA, CPVL, GFPT2, FGR, PLA2G2A, CXCL5, COL21A1, TUBB2A,
NID1, ALDH9A1, ACP6, CHN1, SERPINB6, GPR171, CD99, KLRB1, ENO2, SMC1A, FLNA, CPOX, FAXDC2, CLEC4A, HERC5, GZMB, FIS1, ARHGAP6, NCF2, IFITM1, CD2, HLA-DQA1, ISG15, CADPS2, SPARCL1,
PRKCB, CPQ, KCND3, LTF, AP2M1, ADI1, TMSB15A, GREB1, IL1RN, ITGB3, CCR7, CTSC, TGFBR3, HLA-DRB1, MAP2K6, SLC16A1, MX1, PSMD3, MPP1, TGM2, SAMHD1, CD8A, CD247, BIRC3, ADPRM,
TAGLN2, F13A1, PIP4K2A, LCK, PIP5K1B, ATXN1, CCR2, MTARC2, GSTA4, FYB1, ECHDC2, EDNRB, SOAT1, PDZD2, CSTF2T, HLA-DPA1, LCP1, CD3E, FOXO1, ZNF266, TCN1, COL15A1, LGALS13, TRAF1, TMEM100,
DHRS11, ZNF226, ERAP2, GPR65, MS4A6A, IQGAP2, MIA3, CXCL6, TNFAIP2, TNFRSF1B, DES, WNT5A, PRKAG1, PLA2G5, SLC4A1, PBX1, LYST, KCNJ2, CREB3L1, NCAPD3, TMEM255A, PRMT1, PTGES, AK4, HNMT,
GZMK, FBLN1, PLP1, LCP2, TSPYL5, PTPRZ1, ENTPD1, FABP7, CCR5, SLC25A11, FCN1, IFI44L, TCIM, GPR183, ZEB2, GIMAP4, CBR3, RPS6KA1, PDE4A, CXCL1, CXCL8, RAMP1, JARID2, TXNL4B, CD53,
CNTNAP2, COQ8A, AP1S2, MSMB, XAF1, CCL5, CCNB1IP1, SELENOP, MDK, MBOAT7, DMXL1, S100B, CTSS, STK10, ZNF589, PILRA, CD209, IGF1, ITGAM, ADAM19, RUSC1, HCK, XK, SPARC, SLC25A37,
IL2RA, LAMA4, DAZAP2, ATP8A1, AKAP7, MPHOSPH8, RBM3, FLVCR2, MICU2, REG3A, TKTL1, ITGAL, COPA, BST2, C1orf115, SMCHD1, SRSF1, NCKAP1L, CD302, GPC3, SLC4A4, EFHD2, MTMR11, CCL13, FOSL2

Gene set: AICDA
activation-induced cytidine deaminase. This gene encodes a RNA-editing deaminase that is a member of the cytidine deaminase family. The protein is involved in somatic hypermutation, gene conversion, and class-switch recombination of immunoglobulin genes. Defects in this gene are the cause of autosomal recessive hyper-IgM immunodeficiency syndrome type 2 (HIGM2). [provided by RefSeq, Feb 2009] (NCBI Entrez Gene Database, 57379)
Link: https://ncbi.nlm.nih.gov/gene/57379
